Gene list: Canagliflozin (hemihydrate)_HepG2/C3A
Species: Homo sapiens
Database: Harmonizome dataset Tahoe Therapeutics Tahoe 100M Perturbation Atlas
Description: Canagliflozin (hemihydrate) perturbation in HepG2/C3A cell line (Tahoe Therapeutics)
Set type: drug perturbation
Association: gene-drug perturbation associations by differential expression of gene following drug perturbation
Measurement: gene expression by RNA-seq

Increased expression (100):
SERPINA1, SERPINE1, APOB, C3, SERPINA3, APOA2, GPAM, RPS6, CCL20, TF, NKD1, RPL11, PTMA, FTL, SLC6A14, TRIM26, TPT1, DSPP, CFB, CPE, GAPDH, RPS19, RPLP1, ACSL4, RPS8,
APOA1, RPL37A, ITPR2, GDF15, SOS1, CTNNB1, B2M, RPS23, ISG15, RPL35A, DDIT4, RPL23, RPL12, RNASEH2A, ENO1, RPS14, PABPC1, CALM2, DHRS2, IGFBP1, PLAC8, RPL36A, KIF5B, CALR, VPS54,
NUCKS1, ELL2, MATR3, RPS13, APOE, MKI67, HIF1A, ABCA5, RPS17, VEGFA, GPC3, SET, RALGAPA2, CAMK2N1, JMJD1C, RPL31, IFI6, RPLP2, ESF1, DCAF7, PRAG1, EML4, PEG10, TCERG1, PCBP2,
EGR1, ECE1, VIM, FTH1, ID2, RPS27A, PDGFB, ITSN2, PTPN12, TAB2, LRRTM4, FABP1, SMARCA1, PERP, PDE4D, RPL7A, TAX1BP1, CRLS1, IFNGR1, SMYD3, LUC7L3, HP1BP3, RPL5, RPL10A, MATN3

Decreased expression (100):
- IGF2 (insulin like growth factor 2)
- AKAP12 (A-kinase anchoring protein 12)
- GPC6 (glypican 6)
- ERRFI1 (ERBB receptor feedback inhibitor 1)
- GBE1 (1,4-alpha-glucan branching enzyme 1)
- SAMD4A (sterile alpha motif domain containing 4A)
- ASPH (aspartate beta-hydroxylase)
- SLC38A2 (solute carrier family 38 member 2)
- GMDS (GDP-mannose 4,6-dehydratase)
- EHBP1 (EH domain binding protein 1)
- ATXN1 (ataxin 1)
- NPAS2 (neuronal PAS domain protein 2)
- FMNL2 (formin like 2)
- TRIO (trio Rho guanine nucleotide exchange factor)
- DTNA (dystrobrevin alpha)
- FNDC3B (fibronectin type III domain containing 3B)
- EXT1 (exostosin glycosyltransferase 1)
- PLCB1 (phospholipase C beta 1)
- HIVEP2 (HIVEP zinc finger 2)
- DCBLD2 (discoidin, CUB and LCCL domain containing 2)
- MAGI2 (membrane associated guanylate kinase, WW and PDZ domain containing 2)
- DST (dystonin)
- PLOD2 (procollagen-lysine,2-oxoglutarate 5-dioxygenase 2)
- PEG3 (paternally expressed 3)
- DLC1 (DLC1 Rho GTPase activating protein)
- LPP (LIM domain containing preferred translocation partner in lipoma)
- FRMD5 (FERM domain containing 5)
- PLIN2 (perilipin 2)
- ROBO1 (roundabout guidance receptor 1)
- INTS6 (integrator complex subunit 6)
- ZBTB20 (zinc finger and BTB domain containing 20)
- AGAP1 (ArfGAP with GTPase domain, ankyrin repeat and PH domain 1)
- PDLIM5 (PDZ and LIM domain 5)
- RERE (arginine-glutamic acid dipeptide repeats)
- CANX (calnexin)
- FAM107B (family with sequence similarity 107 member B)
- SPTBN1 (spectrin beta, non-erythrocytic 1)
- HSPA5 (heat shock protein family A (Hsp70) member 5)
- RNF213 (ring finger protein 213)
- NEDD4L (NEDD4 like E3 ubiquitin protein ligase)
- ERO1A (endoplasmic reticulum oxidoreductase 1 alpha)
- ITGA2 (integrin subunit alpha 2)
- ZHX2 (zinc fingers and homeoboxes 2)
- ITGB1 (integrin subunit beta 1)
- SUPT3H (SPT3 homolog, SAGA and STAGA complex component)
- MBNL2 (muscleblind like splicing regulator 2)
- STK17A (serine/threonine kinase 17a)
- MAML2 (mastermind like transcriptional coactivator 2)
- EPS8 (EGFR pathway substrate 8, signaling adaptor)
- MSI2 (musashi RNA binding protein 2)
- GRB10 (growth factor receptor bound protein 10)
- PTPRM (protein tyrosine phosphatase receptor type M)
- AGO2 (argonaute RISC catalytic component 2)
- CRIM1 (cysteine rich transmembrane BMP regulator 1)
- FLNB (filamin B)
- HPCAL1 (hippocalcin like 1)
- GK (glycerol kinase)
- SMAD3 (SMAD family member 3)
- ATP10A (ATPase phospholipid transporting 10A (putative))
- AFF1 (ALF transcription elongation factor 1)
- ARHGAP26 (Rho GTPase activating protein 26)
- PHF3 (PHD finger protein 3)
- ABTB2 (ankyrin repeat and BTB domain containing 2)
- STAT1 (signal transducer and activator of transcription 1)
- PLXDC2 (plexin domain containing 2)
- IARS1 (isoleucyl-tRNA synthetase 1)
- ITGAV (integrin subunit alpha V)
- UBR4 (ubiquitin protein ligase E3 component n-recognin 4)
- DENND1A (DENN domain containing 1A)
- HSPH1 (heat shock protein family H (Hsp110) member 1)
- SOX5 (SRY-box transcription factor 5)
- FILIP1L (filamin A interacting protein 1 like)
- ALDH1A2 (aldehyde dehydrogenase 1 family member A2)
- ENKUR (enkurin, TRPC channel interacting protein)
- PARD3 (par-3 family cell polarity regulator)
- ERN1 (endoplasmic reticulum to nucleus signaling 1)
- MAP4K3 (mitogen-activated protein kinase kinase kinase kinase 3)
- SRGAP1 (SLIT-ROBO Rho GTPase activating protein 1)
- RIGI (RNA sensor RIG-I)
- KDM4C (lysine demethylase 4C)
- PTPRN2 (protein tyrosine phosphatase receptor type N2)
- LARGE1 (LARGE xylosyl- and glucuronyltransferase 1)
- H1-0 (H1.0 linker histone)
- IGF2BP2 (insulin like growth factor 2 mRNA binding protein 2)
- SVIL (supervillin)
- MTHFD1L (methylenetetrahydrofolate dehydrogenase (NADP+ dependent) 1 like)
- SERTAD2 (SERTA domain containing 2)
- MKLN1 (muskelin 1)
- PALLD (palladin, cytoskeletal associated protein)
- MYO1E (myosin IE)
- PAWR (pro-apoptotic WT1 regulator)
- GFPT1 (glutamine--fructose-6-phosphate transaminase 1)
- EIF4G3 (eukaryotic translation initiation factor 4 gamma 3)
- ARIH1 (ariadne RBR E3 ubiquitin protein ligase 1)
- KIAA1217 (KIAA1217)
- KDM4B (lysine demethylase 4B)
- GNAS (GNAS complex locus)
- HMGA1 (high mobility group AT-hook 1)
- SLC20A2 (solute carrier family 20 member 2)
- RYBP (RING1 and YY1 binding protein)
